CPC019 A375 6H-BRD-K00007652-10.0
Homo sapiens, Enrichr library LINCS L1000 Chem Pert

Set type: genes differentially expressed after treatment with a drug or compound
Resource: https://clue.io/

Up-regulated or higher (78):
CDC14A, CDC40, WWC2, CPNE3, CYLD, CCL5, CORO1A, FSHB, ACTL7B, COPS8, IQCK, GCLC, COPZ2, EXOSC4, CCDC25, C2, AGPAT1, TBXA2R, EHMT1, SPDL1, CTNNA1, IL27RA, NR0B1, CSNK1G1, MTERF3,
IFT74, ATRAID, NCK2, ALG6, CRIM1, COL19A1, DGCR11, FUBP1, GYPA, CYP4A11, EXTL1, ANGEL2, RBM6, ARHGEF15, CAP2, CEP85, ABCA6, TRIB3, ACTL8, CDH6, HESX1, EPB41L2, ASIC2, MPC2, GZMK,
ZKSCAN5, CPN2, CALM1, KIF5C, RAC2, GUCY1A1, ADM, ART3, CMPK1, TCERG1, TMED10, IGHM, CREM, AOX1, ASPN, ALG8, HOMER2, STX1A, VAV3, AURKA, CYSLTR2, FDFT1, BRD4, ATXN2L, ABCF2,
AKAP13, EHD3, CDK1

Down-regulated or lower (17):
- ZFAND5 (zinc finger AN1-type containing 5)
- LMF2 (lipase maturation factor 2)
- CALU (calumenin)
- P4HA2 (prolyl 4-hydroxylase subunit alpha 2)
- CYBB (cytochrome b-245 beta chain)
- CLTA (clathrin light chain A)
- ATP5MJ (ATP synthase membrane subunit j)
- ADAMTS7 (ADAM metallopeptidase with thrombospondin type 1 motif 7)
- ADH5 (alcohol dehydrogenase 5 (class III), chi polypeptide)
- ATP11B (ATPase phospholipid transporting 11B (putative))
- ZNF91 (zinc finger protein 91)
- TMEM97 (transmembrane protein 97)
- COX7C (cytochrome c oxidase subunit 7C)
- MRPL58 (mitochondrial ribosomal protein L58)
- FHL2 (four and a half LIM domains 2)
- PPID (peptidylprolyl isomerase D)
- IQCH (IQ motif containing H)
